Gene list: CPC006 MCF7 6H-menadione-10.0
Species: Homo sapiens
Database: Enrichr library LINCS L1000 Chem Pert
Set type: genes differentially expressed after treatment with a drug or compound
Resource: https://clue.io/

Up-regulated or higher (60):
ABAT, ABCA1, ABCF2, ALDOB, ALOX5AP, AMDHD2, ANK1, APBA1, ASAP3, ASPN, ATP2B1, ATP2B3, ATP6V0E1, ATP6V1C1, B3GALT1, BAG4, BHLHE40, BNC2, C1orf35, CCR9, CD40, CD81, CEP76, CFH, CLASP2,
CLN3, CRBN, CREB1, CYLD, DDB2, DICER1, ELP4, EMILIN1, EPOR, ERGIC3, ESR1, FRS2, GPR22, HEMK1, HOMER2, IFT122, INVS, ITGA4, JPT2, KANSL1L, LOXL1, NCK2, NOC2L, NPRL3, PROS1,
PTK2B, RAC2, REEP4, RPAP1, SH3BP5, SMNDC1, SYNGR3, TBC1D1, UBQLN2, WSB1

Down-regulated or lower (42):
ABRAXAS2, APIP, APOOL, ASGR1, ATP6V1D, BAHD1, CD320, CHML, COL8A1, DHRS2, DPY19L2P2, EED, EGFR, EIF4A1, FAM13A, HHEX, HROB, ICAM3, ITGA2B, KLHL21, MNAT1, NRAS, NUP93, PLCB3, PLXNA1,
POLR3F, PRB1, PSMC6, PVRIG, RAB31, RALA, RFPL2, RFX1, SESN1, SGF29, SLC22A1, SLC30A10, SLC38A6, SPINK2, SSTR3, TUBB6, ZMIZ1
